Temporal Nr5A2 Rarγ Tgfβ GSE116501 1
Homo sapiens, Enrichr library RNAseq Automatic GEO Signatures Human

Study: GSE116501
Set type: genes differentially expressed between conditions of a GEO RNA-seq study

Up-regulated or higher (250):
SPTSSB, CLDN7, NOVA2, NPIPA2, CA14, RIGI, CPAMD8, PPP1R1B, Z83313.1, MATK, FSTL1, IGF2BP3, ADCYAP1R1, USP44, LUZP2, CD40, RALGPS1, PCLO, CELF5, UBE2L6, DLGAP3, AIF1, COMMD7, ARRDC4, CACNG8,
STMN3, ARNT2, SH3GL2, ANKRD34B, FZD8, CBFA2T3, IGFBP2, TLE5, PRRT3, SEMA6B, TUBA5P, CREB3L4, TMEM59L, DLG4, VWF, RIMS4, ANKRD13B, TCEAL7, RARRES2, SEZ6, USP49, IGFBP4, ATP8A1, GALNT12, B3GALT1,
UTF1, CHRNA4, DNMT3B, MAST1, ATP2A3, TAPBP, NSG1, ITPK1, HRK, KIF5A, SEMA5B, HLA-A, MARVELD3, FBXO2, PLCL2, COL14A1, FAM131B, ESRP1, EEF1A2, DNM1, MOXD1, RGS17, B4GALNT4, JPH3, PDE4B,
SLC9A5, ADGRB3, HAPLN4, CRYBG1, NELL2, KCNG3, ITPR3, PAIP2B, ARHGEF26, GRPR, SERPINA10, RP5-1187M17.10, CALN1, HIP1, CPT1C, HHEX, ITGA4, SORCS1, CABP7, BRSK2, SHANK2, SEPTIN3, CTTNBP2, HMCN2, CACNB1,
TLE2, FZD5, SNTG2, MYB, LPAR3, EPB41L4B, B3GAT1, ZNF613, FBXO41, ABCA2, NPTXR, PLEKHA2, CUZD1, AASS, PDE3A, STXBP5L, PTPN5, PBX1, TOX, EDIL3, JAM2, SHFL, GRIK5, HLA-DOA, ADAMTS7,
HPN, FAM110C, NIPSNAP1, CACNA1H, PPP1R9A, ANO1, PPM1E, ICA1, RABGAP1L, TFDP2, MFGE8, DDX25, ATCAY, HRH3, CNTN1, AC025750.5, SH2D5, RASGRP2, BEGAIN, PAPLN, SLC44A1, MMP25, GLB1L2, SLAIN1, MAP7,
RSPO4, SATB1, AEBP1, TERF1, DDX60, PIPOX, SLC22A17, LY75-CD302, CPNE7, LGI2, MAPK8IP1, MAP3K12, PSME1, CTD-2319I12.10, TMEM125, PLEKHG4, CLIP2, SLITRK5, TMEM200C, HS3ST5, PPP2R2B, SAMHD1, ANKRD24, SFRP2, RAPGEF5,
FAM111A, SEZ6L2, DTX1, XKR7, HOOK1, IGFBP3, KCNQ2, TMEM151A, KIAA0408, C6orf132, CACNG7, TTYH1, NDRG4, PRKCB, COL9A1, GNG4, CDH1, KIF17, GLP1R, FBXL16, RBFOX3, FOXD3, CUX2, CPLX2, SEL1L3,
TRIM46, LOXL3, CHD5, CAMK4, TMEM151B, PELI2, OLFM2, ANO5, NECAB2, SYT13, UNC5A, ADCY3, PTPN4, BCL6B, IFIH1, SYN3, GAL3ST3, APH1B, PTGIS, PLPP2, TPSG1, MAL2, IDO1, BRSK1, TRERF1,
TMEM132B, PLPPR3, SLC24A2, MYO15B, AP1M2, CARMIL3, CADM2, NPTX1, PMEL, PCDH1, HCN1, ST14, MEGF10, SPOCK1, TBC1D30, TAP2, PRRT2, BID, CARMIL2, THBS4, CLDN3, CCNJL, ARHGEF19, WDR54, MACC1

Down-regulated or lower (250):
MYADM, HEG1, CASP10, SVEP1, SQLE, USP18, ARHGAP29, PVR, HSPA5, PTPRM, BCRP3, AFAP1, GSTM2, NFKB2, MYL9, TLN1, ANLN, AHNAK, KDM6B, LSS, PHKA1, LHFPL6, INSIG1, PMP22, ARRB1,
HAND1, UGCG, LAMA2, NID2, BHLHE40, HNMT, PRSS35, DOK6, SOWAHC, NBPF20, NBPF9, NBPF12, CHODL, TSPAN18, SLC1A2, FLNC, SLC6A6, COL18A1, KRT16P3, GABRB2, DTWD2, COL3A1, AQP1, DLC1, TMEM41B,
SP5, SLC6A20, PCSK7, SIPA1L2, APLNR, RYBP, PLXND1, PROS1, NUAK1, GP6, FOSL2, MIXL1, ETV5, RNF43, SERINC5, OLFML3, DUSP3, SMYD2, WLS, IER3, NET1, ZBTB10, HHLA1, LAMC1, ANXA3,
ARID3A, SLC25A16, TUBB2B, ANXA2, KLRG2, ASRGL1, DUSP10, BMI1, KRT19, PRDM1, SLC35F6, PANK3, HOXB5, CPEB2, ARID5B, RHOB, MID1, TOR1AIP2, FOXC1, TGM2, YAF2, FSCN1, SEMA6A, ZNF600, HMGCR,
RNF19A, MMP2, TAGLN, HAPLN1, PHLDA1, IFITM2, KLF6, HMGCS1, MOSPD1, LDLRAP1, ALPK2, ABHD12B, CTSV, DNMT3L, MFAP3L, PEA15, NRIP1, IFITM3, SLC47A1, ZNF611, SNAI2, LRRN2, NBPF8, NUDT10, ANXA6,
LDLR, ACTA1, TMEM131, KLF7, PRXL2A, CD81, ZEB1, EPHA2, MAP3K3, MERTK, CNR1, LRP4, CKAP2L, ZNF420, CHST15, PITX2, TTC3, PDIA4, IFFO2, ZNF518B, CCPG1, TBXT, LBR, IDE, IDI1,
ADAM19, TAGLN2, MAP3K1, S100A11, NDST1, RBP1, EDN1, FGF13, PMEPA1, SHMT1, NSMAF, AC016577.1, F3, RNF24, HIC2, SLC12A4, WDR72, KCTD7, BMP4, DEPDC1, CIMAP3, SLC1A3, NAA38, COL2A1, MSMO1,
AMOTL2, COLGALT1, SPRY2, GGT5, GUCY1A1, ZBTB38, ATF3, PALS2, ACHE, ATG9B, SPSB4, SUCLG1, RP11-226E21.4, MANEA, FAM167A, MICALL1, OGDH, ITGB1, TBX3, MICB, ENO1, POSTN, SDCBP, MIMS2, ME1,
ZMAT3, MACROH2A1, PLBD1, STARD4, TIGAR, PIK3R1, OAT, HPGD, ADI1, PLEKHG3, DENND5A, ZNF703, ANO6, DSP, AMOTL1, CSK, SRF, DCLK1, EMILIN2, ZNF585A, AC007326.1, UBE2J1, CENPA, ATP12A, ZNF804A,
CA2, HS3ST3A1, TFAP2C, PINK1, MAFG, NKX1-2, SKA1, DNAJB11, KIF26B, NODAL, ANKRD1, DCPH1, PARVA, JCAD, RAB15, COL5A1, SMPD1, TBC1D23, IPMK, IL6ST, ITGA5, WNT5A, CALR, MRS2, ITGB5
